Genes Up-Regulated In Microglial Cells Of R6/2 Vs WT PMID32681824
Mus musculus, Enrichr library HDSigDB Mouse 2021

Study: PMID:32681824
Set type: gene signatures collected for Huntington's disease research
Resource: https://www.hdinhd.org/

Genes (26):
- Atp1b1 (ATPase, Na+/K+ transporting, beta 1 polypeptide)
- Camk1d (calcium/calmodulin-dependent protein kinase ID)
- Ccnd3 (cyclin D3)
- Dlg2 (discs large MAGUK scaffold protein 2)
- Grid2 (glutamate receptor, ionotropic, delta 2)
- Hsp90ab1 (heat shock protein 90 alpha (cytosolic), class B member 1)
- Hspa8 (heat shock protein family A (Hsp70) member 8)
- Kcnip4 (Kv channel interacting protein 4)
- Kcnma1 (potassium large conductance calcium-activated channel, subfamily M, alpha member 1)
- Lrp1b (low density lipoprotein-related protein 1B)
- Lsamp (limbic system-associated membrane protein)
- Ly86 (lymphocyte antigen 86)
- Mgat4c (MGAT4 family, member C)
- Nrxn1 (neurexin I)
- Nrxn3 (neurexin III)
- Pcdh9 (protocadherin 9)
- Ptprj (protein tyrosine phosphatase receptor type J)
- Robo1 (roundabout guidance receptor 1)
- Rtn1 (reticulon 1)
- Serinc1 (serine incorporator 1)
- Sgcz (sarcoglycan zeta)
- Tenm2 (teneurin transmembrane protein 2)
- Tmcc3 (transmembrane and coiled coil domains 3)
- Ttr (transthyretin)
- Ubb (ubiquitin B)
- Zeb2 (zinc finger E-box binding homeobox 2)
